# fumagillin

Organism: Homo sapiens
Source: Harmonizome dataset LINCS L1000 CMAP Chemical Perturbation Consensus Signatures
Set type: small molecule perturbation
Association: gene-small molecule associations by differential expression of gene following small molecule perturbation
Measurement: gene expression by L1000 assay

A meroterpenoid resulting from the formal condensation of the hydroxy group of fumagillol with the carboxylic acid group of (all-E)-deca-2,4,6,8-tetraenedioic acid. Originally isolated from the fungus Aspergillus fumigatus, it is used for the control of Nosema infection in honey bees. (Chemical Entities of Biological Interest Ontology, CHEBI_48635)

Decreased expression (2):
- CD40 (CD40 molecule)
- SIRT3 (sirtuin 3)
